K562 AC480 1ΜM 24H
Homo sapiens, Enrichr library Sciplex Drug Perturbation Signatures 2025

Set type: genes differentially expressed after treatment with a drug or compound
Resource: https://jaspar.elixir.no/

Up-regulated or higher (498):
AAMDC, ABHD2, ABHD5, ABL1, ACACA, ACAD10, ACOT9, ACSM3, ACTN4, ACVR1, ADAM17, ADGRB3, AFG2A, AGO2, AHCTF1, AKIRIN1, ANGPT1, ANK3, ANKRD13C, ANXA2, AP2M1, ARG2, ARHGAP25, ARHGDIA, ARHGEF2,
ARID1A, ARL15, ARL5A, ARL8B, ASCC3, ASXL1, ATF5, ATG7, ATP1A4, ATP2A3, ATP5F1B, ATP6V0A2, ATRX, ATXN3, ATXN7L1, BCAS3, BCAT1, BIRC6, BMP2K, BMPR1A, BMPR2, BRCA1, BRD10, BRD4, BRI3BP,
BRIP1, BRWD1, BRWD3, BSG, BST2, BTBD1, BTBD7, BUD23, CAMK2G, CAMKMT, CAMTA1, CANX, CCDC138, CCNG1, CCT8, CD47, CDC42, CDC42BPA, CDK19, CDR2, CDT1, CENPK, CEPT1, CHEK1, CLASP1,
CLINT1, CLNS1A, CLSTN1, CMIP, CNNM2, CNST, COLGALT1, COMMD10, COPA, COPG2, COX6C, CR1L, CREG1, CSDE1, CYB5B, CYFIP1, DCAF16, DCP2, DCTN2, DCTN4, DDHD2, DDX17, DDX50, DDX6, DENND6A,
DHX36, DHX40, DIAPH3, DMD, DNAJC11, DNAJC6, DNMT1, DOCK8, DSG2, EDEM3, EFR3A, EHBP1, EIF2AK2, EIF3B, EIF3H, EMC3, ENO1, EPS15L1, ERBIN, EXOC4, EXOC6, FAM114A1, FAM13A, FAM13B, FAM193B,
FASN, FBXL17, FBXO9, FBXW11, FBXW7, FDFT1, FER, FERMT3, FHIT, FLNB, FLOT2, FOXO3, FTL, GALNT10, GALNT11, GANAB, GAPDH, GCC2, GCLC, GDI2, GDNF, GGNBP2, GMPR, GMPS, GOLGA1,
GOLIM4, GOLM2, GPAT3, GPBP1, GPCPD1, GSR, H1-10, H2AC6, HADHB, HAUS2, HBG1, HEATR5B, HIC2, HM13, HMGA1, HNRNPD, HSP90AB1, HSPA5, HSPA9, HUWE1, HYOU1, IDH1, IDH2, IGF2BP3, IKBKB,
ILF3, INO80, INPP5B, IQGAP2, IST1, ITCH, ITGAV, ITGB1, IWS1, KANSL1, KARS1, KDM4C, KDM5B, KHSRP, KIAA0319L, KIF5B, KIFAP3, KLF3, KLHL22, KMT2A, KYNU, LARP4B, LDB2, LGALS8, LIN54,
LITAF, LMAN1, LOC112694756, LPIN2, LRIF1, LRP12, LRP1B, LRPPRC, MACF1, MAN1A1, MAP2K1, MAP4K3, MARF1, MBNL1, MCF2L2, MDN1, MED13, MEF2A, MEF2C, METAP2, MFGE8, MFSD12, MGRN1, MIA3, MICU1,
MIGA1, MLLT10, MMADHC, MORC3, MRPL47, MRRF, MRS2, MTCH2, MTHFR, MUSK, MYO18A, MYO18B, MYO3B, N4BP2, NAE1, NBAS, NBEAL1, NCOA1, NCOA6, NEBL, NFAT5, NFATC2IP, NGLY1, NLRP1, NOL10,
NOP56, NOSTRIN, NSD1, NSDHL, NSMCE2, NSRP1, NUP153, NUP155, NUP214, OCIAD1, ODR4, ORAI2, OSBPL2, OSBPL3, P4HA1, PABPC1, PAQR3, PARD3B, PARG, PATL1, PCMT1, PCYOX1, PDE11A, PDE4D, PDE7A,
PDE8A, PEAK1, PFKFB4, PHACTR4, PHC3, PHF14, PHIP, PHKB, PI4KB, PIGL, PKM, PKN2, PLD3, PMM2, POC1B, POLE, POLR2A, POTEF, PPIB, PPIL2, PPIP5K2, PPM1H, PPP1CA, PPP1R12B, PPP1R8,
PPP2R5C, PPP4R3B, PRDX5, PRIM2, PRKN, PRNP, PROC, PRR14L, PRRC2B, PSMB1, PTH2R, PTK2, PTPRA, RAB18, RAB1A, RAB27B, RAB31, RAB3GAP1, RACK1, RAP1B, RAPGEF1, RBFOX2, RBM39, RCOR3, RECQL5,
RERE, RERG, RING1, RIOK3, RNF149, RNF168, RNF213, RNF4, RPL10A, RPL14, RPL18, RPL19, RPL27, RPL3, RPL31, RPL32, RPL35A, RPL37, RPLP1, RPLP2, RPRD1A, RPS27A, RPS8, RPSA, RRBP1,
RRM2, RSRP1, S100PBP, SAMD1, SAP130, SAP30BP, SART1, SBNO1, SEC13, SEC24C, SEC31A, SEC62, SEL1L3, SENP6, SERBP1, SERINC1, SERINC3, SERTAD2, SESN3, SETD2, SF3A3, SF3B3, SFTPA2, SLC1A5, SLC25A1,
SLC25A37, SLC30A5, SLC33A1, SLC38A10, SLC44A5, SLC68A1, SLX4IP, SMG1, SMIM7, SNAP29, SNRPB, SON, SORBS1, SORCS1, SPG11, SPG7, SPIDR, SPPL2A, SQSTM1, SRBD1, SSR1, ST3GAL2, ST3GAL3, STAT5B, STIM2,
STK24, STMP1, STRBP, STX8, STXBP5, STYXL1, SUCLG1, SUMF1, SUMF2, SUSD1, SYMPK, SYNCRIP, SYNGAP1, TANGO2, TANGO6, TANK, TASOR, TASOR2, TBL1XR1, TBX15, TDG, TEAD1, TEX9, TFPI, TFRC,
TGFB1, TGOLN2, TIMM17A, TLK1, TM9SF3, TMCO1, TMEM168, TMEM232, TMEM59, TMEM63A, TNIP1, TOM1L2, TOP1, TOP6BL, TOX4, TP53BP1, TP63, TPM3, TPM4, TRIQK, TRMT1L, TSG101, TTBK2, TTC21B, TTC9C,
TUBGCP5, TUFM, TXNDC11, TXNDC12, TXNDC16, TXNIP, TXNRD1, UBA52, UBC, UBE2E1, UBE2G1, UBE2H, UBE2L3, UBE2R2, UBN2, UHMK1, USO1, USP3, USP40, USP47, USP49, USP6NL, USP8, USP9X, UTP20,
UXS1, VEZT, VOPP1, VPS41, VPS72, WDR73, WIPI1, WWOX, WWP2, XPO5, XRN1, XRRA1, YDJC, YME1L1, ZC3HC1, ZCCHC7, ZDHHC14, ZEB1, ZNF106, ZNF385A, ZNF451, ZNF644, ZNF83

Down-regulated or lower (500):
AAK1, ABHD18, ABO, ADD3, ADGRV1, AFDN, AGK, AGO3, AGPAT3, AK2, ALDH1A2, AMBRA1, AMMECR1, ANAPC10, ANKRD11, ANKRD17, ANO10, ANP32A, ANP32B, ANXA1, APRT, ARAP1, ARFGEF2, ARHGAP35, ARHGAP6,
ARID2, ASAH1, ASAP1, ASH1L, ASH2L, ASPM, ASXL2, ATF7IP2, ATG10, ATG5, ATP11A, ATP13A3, ATP5MC2, ATP6AP1, ATP6V0A1, ATP6V0E1, ATP7A, ATP7B, ATP9B, B4GALT1, BACH2, BAZ2B, BCR, BNIP3L, BRAF,
BUB1, CAMSAP2, CBFA2T2, CBFA2T3, CCDC12, CCDC47, CCND1, CCNI, CCNL2, CCNY, CCSER2, CCT2, CD2AP, CDC73, CDK13, CDK8, CENPF, CEP135, CEP152, CEP83, CEP85, CEP85L, CERS6, CERT1, CFAP161,
CFAP20DC, CFLAR, CHD1L, CHD4, CLIC1, CLIP1, CLPTM1, CLTC, CMBL, CNKSR3, COP1, CORO2A, COXFA4, CPED1, CRADD, CREBBP, CSNK2A2, CSPP1, CTBP2, CUL1, CUL2, CYBRD1, DARS1, DCHS2, DEAF1,
DGLUCY, DHRS3, DHX9, DIDO1, DIP2B, DMTF1, DNAJC7, DNASE2, DNM1L, DNM2, EARS2, ECE1, EEF2K, EGLN1, EIF2B3, EIF4G3, ELF2, ELOF1, ELOVL5, ELOVL6, EML2, ENPP3, EPB41, EPS15, ERICH1,
ESCO1, ESRRB, EYA3, FAM168A, FAR1, FARP2, FASTKD1, FBXL13, FBXL20, FBXO42, FBXO46, FCHO2, FCHSD2, FDPS, FGF13, FLNA, FNBP4, FNIP2, FOXN2, FOXRED2, FRRS1, GABRG3, GART, GATAD2B, GFOD1,
GMDS, GNAS, GOLGA4, GOT2, GPATCH2L, GPHN, GRIN2D, GSPT1, GTF2E2, GTF3C2, GULP1, GYPE, HBA2, HBE1, HBG2, HCFC1, HDAC1, HDLBP, HGS, HIPK2, HIVEP1, HLTF, HNRNPC, HNRNPR, HNRNPU,
HOMER1, IARS1, IARS2, IDE, IFNGR2, IGF1R, IGF2BP2, IGFBP5, INTS6, INTS6L, INTS7, IPO7, JMJD1C, KAT6B, KATNBL1, KCTD11, KDM5A, KDM6A, KIAA0232, KIDINS220, KIF4A, KMT2C, KMT5B, KRT19, KRT8,
LARP4, LATS1, LCMT1, LDLR, LIMS1, LIN28B, LMBR1, LMNA, LMTK2, LNX1, LPIN1, LRCH3, LRRC8B, LRRFIP1, LUZP1, LYPLA1, LYRM4, MACC1, MAGI3, MAML2, MAN1A2, MAN2A1, MAP1B, MAP3K4, MAP4,
MAPK6, MAPK8, MAPKAPK5, MARCHF6, MARK3, MASTL, MBD4, MBD5, MBOAT2, MCAM, MED12, MED13L, METTL8, MIPOL1, MKI67, MKNK2, MPV17, MRPS18B, MRPS25, MRTFA, MSH2, MTCL2, MTIF2, MTMR3, MYO1D,
MYO9B, MZF1, NAF1, NAP1L1, NAP1L4, NARS2, NCALD, NCAM2, NCAPG2, NCOR2, NDRG3, NEDD4L, NFATC3, NFIA, NFYC, NIPAL3, NLK, NMU, NOC2L, NOL4L, NONO, NPM1, NQO2, NR6A1, NRDC,
NRIP1, NUMB, NUP107, NUP160, NUP210, OSTC, P4HB, PA2G4, PAAF1, PACS1, PAXIP1, PCDH9, PCED1B, PDXDC1, PHF20, PI4KA, PIK3C2A, PIK3CA, PIP4K2A, PKIB, PKP4, PLA2G12A, PLAGL1, PLCL1, PLEKHH2,
PLEKHM2, PMEPA1, PNISR, POLE2, POLR1B, POLR3E, POM121C, POMP, POU2F1, PPM1E, PPM1F, PPP1R12A, PPP2R5E, PPP3CA, PRDM10, PRKAA1, PRKAR2B, PRKCA, PRKCB, PRKCSH, PRKDC, PRKX, PRRC2C, PSMB3, PSMD1,
PSPH, PTBP2, PTBP3, PTK2B, PTPN11, PTPN2, PTPN7, PTPRJ, PTPRR, PUS7, PXDN, QKI, RAB10, RAB11FIP1, RAB3GAP2, RAB7A, RABEP1, RABGAP1, RAD9A, RAI1, RALGAPA1, RB1, RBBP4, RBM10, RCC1,
RCOR1, RELN, REPS1, REV3L, RFX3, RHOA, RIC1, RIC8B, RICTOR, RILPL2, RNF216, RNF217, RNF24, RPL15, RPS12, RPTOR, RRAS2, RSRC1, RTF1, RTN3, SACK1A, SATB2, SCAF11, SCLT1, SCMH1,
SCN9A, SEC24B, SEMA3A, SEMA4B, SEPTIN9, SFMBT2, SFPQ, SFT2D1, SGMS1, SH2B3, SHPRH, SIK2, SIPA1L1, SLC25A16, SLC25A2, SLC25A21, SLC2A13, SLC38A1, SLC39A14, SLC3A2, SLC6A6, SLC6A8, SLCO2B1, SMARCA4, SMARCAD1,
SMC6, SMCHD1, SMG6, SMPD4, SMYD3, SNRNP40, SNX9, SPAG9, SPATS2L, SRP72, SRPK2, SRRM2, SSBP3, SSH2, STAU1, STRN3, STT3A, SUGP2, SUPT16H, SUSD6, SYTL2, SZRD1, TAF15, TANC2, TAOK3,
TBC1D4, TBC1D5, TBPL1, TCF12, TCF25, TCF7L2, TEX10, TFDP2, TFR2, TGFBR1, THAP4, TIMP1, TMEM117, TMEM120B, TMEM181, TMEM184B, TMPO, TOP2B, TP53BP2, TPR, TPST2, TPX2, TRA2A, TRAPPC8, TRIM24,
TRIM28, TTC17, TTC27, TUBA1B, UBAC1, UBAP2, UBE2D2, UBE2D3, UBE2K, UBE3D, UBE4B, UBL4A, UBN1, UBR1, UBR4, UBR5, UGGT2, UPF3A, URB1, URI1, USP32, USP48, UTP6, UTRN, VAPA,
VASP, VCL, VKORC1L1, VPS13A, VPS13B, VPS45, VRK1, VTA1, VWA8, WASF2, WDR44, WNK1, XPO1, XRCC6, YES1, ZC3H7B, ZCCHC8, ZEB2, ZFPM1, ZFYVE28, ZMYND8, ZNF148, ZNF573, ZNF621, ZRANB3
